Organism: Rattus norvegicus
Source: Enrichr library DrugMatrix
Set type: genes differentially expressed in rat or human cells and tissues after a compound
Resource: https://ntp.niehs.nih.gov/drugmatrix/

Up-regulated or higher (310):
Adora3, Akt2, Alad, Alas2, Alox15, Ankmy2, Anp32e, Ap2m1, Apoo, Arf4, Arhgap11a, Arhgap45, Arl2bp, Asns, Atic, Atosb, Atp5f1a, Atp5mc3, Atp5po, B3GNT1, Bag1, Bnip3l, Bola3, Bzw2, C1qa,
Ca3, Cad, Calm3, Canx, Carhsp1, Cbx5, Cd53, Cdc42ep3, Cdc45, Cdc5l, Cdh1, Cdk1, Cdkn2c, Cdkn3, Cdr2, Cggbp1, Clec4a3, Cltc, Cmpk1, Cnot10, Cnppd1, Col4a1, Copb2, Cops6, Coq3,
Cox18, Cs, Csde1, Ctbp1, Ctnnbl1, Cyb5a, Dazap1, Ddx27, Ddx42, Dennd5a, Diaph1, Dnase1l3, Dnmt1, Dnpep, Echdc1, Ehd1, Eif2b4, Emc3, Emg1, Eml2, Etf1, Exosc4, Fabp4, Fads1, Fam89b,
Fam98a, Fam98b, Fbl, Fbxo7, Fbxw5, Fcna, Fech, Fgl2, Fth1, Gars1, Gata1, Gclm, Gins1, Glod5, Glul, Glyr1, Gpbp1, Gpcpd1, Gpnmb, Gpsm3, H1f0, Haus4, Hdac1, Hdgfl2, Hemgn,
HIAT1, Hip1r, HIST1H4B, Hk1, Hmgb2, Hmgn1, Hnrnpf, Hprt1, Hspa4, Hspe1, Ikzf5, Il16, Incenp, Itpa, Jade1, Kcnn4, Kel, Kgd4, Pnp, Larp4b, Lbr, Ldha, LOC120101643, LOC120102456, Lsm14a,
Lsm5, Ltn1, Luc7l2, Lyar, Lyl1, Lypla2, Maf1, Mcm5, Mdh2, Mgst1, Mier1, Minpp1, Mki67, Mknk1, Mkrn1, Mogs, Morc3, Mpp1, Mpst, Mrfap1, Mrpl16, Mrpl17, Mrpl18, Mrpl21, Mrpl28,
Mrps12, Mrps30, Mrps35, Mta2, Mthfd2, Nap1l4, Ndufa5, Ndufb5, Nedd8, Nifk, Nipsnap3a, Nlgn2, Nme1, Nme2, Notch2, Nploc4, Npm1, Nsun2, Nup107, Nup210, Nup88, Nup93, Nxt1, Osbpl9, Pacc1,
Pacsin2, Park7, Parp2, Pcbp1, Pdcd6ip, Pdia3, Pgap6, Phb2, Pip4k2a, Pip5k1b, Pitpna, Plekhb1, Pmvk, Pnpla2, Pnrc1, Pola1, Ppm1a, Ppp1cb, Prc1, Prdx1, Prdx2, Prg2, Prph, Prps1, Prr14,
Psma4, Psma5, Psma6, Psmb7, Psmc1, Psmc2, Psmg1, Ptpn11, Ptpn6, Rab11a, Rab5if, Raly, Rbbp7, Rbm17, Rbm8a, Rec114, Rexo2, Rfwd3, Rfx1, RGD1561181, RGD1563521, RGD1565157, Rgs12, Rmnd5a, Rnf10,
Rnf19a, Rnf7, Rnps1, Rpl10, Rpl12, Rpl23, Rpl39, Rpl6, Rps10, Rps17, Rps20, Rps6, Rps8, Rraga, Rrm1, Rrp1, Sdcbp, Sdf4, Sec22b, Sephs2, Serbp1, Setd3, Sf3b2, Skap2, Slc30a9,
Slc40a1, Slc7a1, Slu7, Smc3, Smox, Smpd1, Snrnp27, Snrpel1, Sod1, Srd5a3, Srgn, Srrm2, Srsf5, Stard7, Stat3, Stmp1, Sub1, Sumo3, Swi5, Tada1, Taldo1, Tcp11l2, Tfrc, Tjap1, Tk1,
Tmem14c, Tmem176a, Tmem183a, Tmem256, Tns1, Top1, Tprg1l, Tram1, Trappc2, Triobp, Tsen34, Ttyh3, Tuba1b, Tubb4b, Tubb5, Txn1, Txnip, Tyrobp, Uba2, Ubald1, Ube2r2, Ubr5, Uqcrc2, Urah, Urod,
Usp14, Usp5, Vdac2, Wbp2, Xpo1, Xpo7, Ybx3, Ywhah, Zc3h15-ps3, Zfx

Down-regulated or lower (290):
Acbd3 Acp5 Acyp1 Adgre5 Adra1b Akap12 Akap4 Alpk3 Anapc4 Apoa1 Arhgdib Arhgef18 Arl4a Arl5c Arrb2 Asxl1 Atp1b3 Atp2b1 Atp5mc2 Atp6v0b Babam1 Bach1 Banf1 Bap1 Blk
Bpgm Brox Bst1 Btg2 Bud31 C9h2orf69 Calm2 Capn15 Casp2 Cd1d1 Cd37 Cdc25b Cdc42 Cdc50a Ceacam1 Cenpt Chaf1a Chd3 Ciao2a Cmtm7 Cndp1 Cnn2 Cnot2 Cnot8 Cnot9
Cnp Cops4 Cops9 Copz1 Cox7a2l Coxfa4l3 Cpsf1 Creg1 Cstb Ctsz Cxxc5 Cyb561a3 Dapk1 Ddx39a Ddx50 Degs1 Dek Derl1 Dhrs1 Dnajc3 Dohh Dot1l Dram2 Dus1l Dusp2
Dusp7 Dut Ebf1 Eif2s1 Eif4a1 Eif4g2 Emb Ewsr1 Exoc3l4 F5 Faap24 Fam117a Farsb Fbh1 Fcnb Fem1b Flna Fmnl1 Fnbp4 Fuca1 Fzd5 Gabarap Gbe1 Gclc Gemin2
Ghdc Git2 Gmfg Grk2 Gsta2 Guk1 Gusb H2ax H2az2 Hal Hmga2 Hmgb1 Hnrnpk Hnrnpu Hopx Hp Hrg Hspa5 Hspa8 Ibsp Igfbp5 Il2rg Inhbe Ip6k1 Itm2c
Jtb Katnbl1 Kcna2 Khk Kifc1 Lage3 Lamp1 Lcn2 Lcp1 Lgals3 Lgals3bp Lig1 Lig4 Limd2 LOC366772 Lrba Lrg1 Lyz2 Macroh2a1 Mag Map2k5 Map3k12 Med24 Mgat1 Mgat3
Mmp9 Mrps23 Mrps5 Msl3 Msrb1 Myh9 Nap1l1 Ncaph2 Nid2 Nisch Nkg7 Npc2 Nptxr Npy Ogt Orm1 Ostf1 P4hb Pabir1 Pan3 Papss1 Pcmtd2 Pcsk7 Pcyt1a Pecr
Pgam1 Pgk1 Pik3cd Pitpnb Pkib Pklr Plac8 Pld2 Polr2c Popdc2 Ppp1r13b Ppp1r18 Ppp4r3a Prelid1 Prex1 Prf1 Prkd3 Prpf39 Prpsap2 Psenen Psmb3 Psmc4 Psme1 Psme2 Pth2r
Ptpn18 Ptprj Pts Rab24 Rac1 Rack1 Ranbp9 Rasa3 Rb1 Rbm10 Rbm39 Rere Rnaset2 Rpia Rpl29 Rpl35a Rps11 Rps15 Rps19 Rps3a Rpsa Rrp7a S100a4 S100a9 S100b
Sars1 Scn4a Selenof Selenow Septin2 Septin5 Septin9 Serf2 Serpini2 Sert1 Slc16a1 Slc38a2 Slc4a1 Slc6a18 Slc7a7 Slpi Sltm Smad5 Smco4 Snrpb Snw1 Sp140 Sparc Spc24 Spcs3
Sptbn1 Src Stat2 Stmn1 Tgfbr1 Tln1 Tmcc2 Tmed10 Tmed7 Tmem11 Tmem223 Tmem43 Tor1aip1 Tpcn1 Tpm4 Tpt1 Trak2 Trim27 Trir Tspan3 Ube2b Ube2z Unc93b1 Uqcrh Use1
Uso1 Usp3 Usp32 Usp38 Utp3 Vdac3 Vps25 Vps51 Wdr1 Wipf1 Ypel3 Ypel4 Yrdc Zfp513 Zup1

Gene set: Clopidogrel-400 mg/kg in Corn Oil-Rat-Bone marrow-1d
